CPC008 HEPG2 6H-BRD-K77547509-10.0
Homo sapiens, Enrichr library LINCS L1000 Chem Pert

Set type: genes differentially expressed after treatment with a drug or compound
Resource: https://clue.io/

Up-regulated or higher (72):
AGK, AHCYL2, ALG8, ANKRA2, ANKRD12, ANXA2P1, ARRB2, ATP1B2, BAHD1, BATF, BMP3, CA12, CACNA1C, CACNG4, CACNG5, CAPN9, CCT8, CD81, CEACAM21, CHD7, CLN3, CTRB2, DKFZP434A062, DNAI2, DNTTIP2,
DTNA, EDEM3, EP300, EPHB2, EPS8L2, FOXN1, GOLGA1, GTF2E2, HAVCR1, HLA-DRA, HLF, HLTF, HOXB8, HSPG2, HTR3A, HUNK, HUS1, IL16, IL17RB, KCNAB1, LGI1, LOC220594, LOC644450, LONP2, LOXL2,
NALF2, NEU2, NOP14-AS1, NPR2, NRF1, P2RY2, PGRMC1, PLCB3, PNLIPRP2, PVR, RFNG, SMC3, TAF4, TBC1D1, TCF3, UBAP2L, ZBTB38, ZNF329, ZNF821, ZNF862, ZZEF1, ZZZ3

Down-regulated or lower (109):
- ABCC3 (ATP binding cassette subfamily C member 3)
- ACOX1 (acyl-CoA oxidase 1)
- ACOX3 (acyl-CoA oxidase 3, pristanoyl)
- ACTG1 (actin gamma 1)
- ADGRG2 (adhesion G protein-coupled receptor G2)
- ADH1B (alcohol dehydrogenase 1B (class I), beta polypeptide)
- ADIPOR2 (adiponectin receptor 2)
- ADM (adrenomedullin)
- ADNP (activity dependent neuroprotector homeobox)
- ALG12 (ALG12 alpha-1,6-mannosyltransferase)
- ALG5 (ALG5 dolichyl-phosphate beta-glucosyltransferase)
- APPBP2 (amyloid beta precursor protein binding protein 2)
- AQP1 (aquaporin 1 (Colton blood group))
- ARHGAP25 (Rho GTPase activating protein 25)
- BACE1 (beta-secretase 1)
- BMP4 (bone morphogenetic protein 4)
- CALM1 (calmodulin 1)
- CAMSAP2 (calmodulin regulated spectrin associated protein family member 2)
- CASP3 (caspase 3)
- CCDC106 (coiled-coil domain containing 106)
- CCDC28B (coiled-coil domain containing 28B)
- CD46 (CD46 molecule)
- CD68 (CD68 molecule)
- CD8B (CD8 subunit beta)
- CDH6 (cadherin 6)
- CDK6 (cyclin dependent kinase 6)
- COG7 (component of oligomeric golgi complex 7)
- COQ8A (coenzyme Q8A)
- CPM (carboxypeptidase M)
- CPT2 (carnitine palmitoyltransferase 2)
- CREBZF (CREB/ATF bZIP transcription factor)
- CREM (cAMP responsive element modulator)
- CRLF1 (cytokine receptor like factor 1)
- CRYGB (crystallin gamma B)
- CSNK1A1 (casein kinase 1 alpha 1)
- CSNK1G1 (casein kinase 1 gamma 1)
- CX3CR1 (C-X3-C motif chemokine receptor 1)
- CYP4A11 (cytochrome P450 family 4 subfamily A member 11)
- DCUN1D2 (defective in cullin neddylation 1 domain containing 2)
- DDAH2 (DDAH family member 2, ADMA-independent)
- DDR1 (discoidin domain receptor tyrosine kinase 1)
- DDX28 (DEAD-box helicase 28)
- DDX3X (DEAD-box helicase 3 X-linked)
- DENND2A (DENN domain containing 2A)
- DGKZ (diacylglycerol kinase zeta)
- DIAPH3 (diaphanous related formin 3)
- DLG5 (discs large MAGUK scaffold protein 5)
- DNAI1 (dynein axonemal intermediate chain 1)
- DNAJB12 (DnaJ heat shock protein family (Hsp40) member B12)
- DNAJC8 (DnaJ heat shock protein family (Hsp40) member C8)
- DR1 (down-regulator of transcription 1)
- EEF1E1 (eukaryotic translation elongation factor 1 epsilon 1)
- EGFR (epidermal growth factor receptor)
- EHD1 (EH domain containing 1)
- EHD2 (EH domain containing 2)
- EHD3 (EH domain containing 3)
- EPB41L1 (erythrocyte membrane protein band 4.1 like 1)
- EPHA3 (EPH receptor A3)
- ERAP1 (endoplasmic reticulum aminopeptidase 1)
- ETFB (electron transfer flavoprotein subunit beta)
- EYA2 (EYA transcriptional coactivator and phosphatase 2)
- FAM13A (family with sequence similarity 13 member A)
- FBXW12 (F-box and WD repeat domain containing 12)
- FGF6 (fibroblast growth factor 6)
- FLOT1 (flotillin 1)
- FOXF1 (forkhead box F1)
- FZD8 (frizzled class receptor 8)
- GAP43 (growth associated protein 43)
- GATA3 (GATA binding protein 3)
- GDPD5 (glycerophosphodiester phosphodiesterase domain containing 5)
- GPATCH3 (G-patch domain containing 3)
- GPER1 (G protein-coupled estrogen receptor 1)
- GRIK5 (glutamate ionotropic receptor kainate type subunit 5)
- GRIN1 (glutamate ionotropic receptor NMDA type subunit 1)
- GSK3A (glycogen synthase kinase 3 alpha)
- H3C8 (H3 clustered histone 8)
- HBD (hemoglobin subunit delta)
- HCN4 (hyperpolarization activated cyclic nucleotide gated potassium channel 4)
- HFE (homeostatic iron regulator)
- IL1B (interleukin 1 beta)
- INPP1 (inositol polyphosphate-1-phosphatase)
- INPP5D (inositol polyphosphate-5-phosphatase D)
- IPO13 (importin 13)
- ITFG2 (integrin alpha FG-GAP repeat containing 2)
- JADE2 (jade family PHD finger 2)
- MIF (macrophage migration inhibitory factor)
- MYO10 (myosin X)
- NMT1 (N-myristoyltransferase 1)
- NR1I2 (nuclear receptor subfamily 1 group I member 2)
- NRAS (NRAS proto-oncogene, GTPase)
- NUP93 (nucleoporin 93)
- OSGIN1 (oxidative stress induced growth inhibitor 1)
- PPM1B (protein phosphatase, Mg2+/Mn2+ dependent 1B)
- PPP1R17 (protein phosphatase 1 regulatory subunit 17)
- PRG4 (proteoglycan 4)
- PSMA7 (proteasome 20S subunit alpha 7)
- RERGL (RERG like)
- RFX5 (regulatory factor X5)
- SLC3A2 (solute carrier family 3 member 2)
- SRSF11 (serine and arginine rich splicing factor 11)
- TFDP1 (transcription factor Dp-1)
- TMEM267 (transmembrane protein 267)
- TRIB1 (tribbles pseudokinase 1)
- TRIB3 (tribbles pseudokinase 3)
- UBR5 (ubiquitin protein ligase E3 component n-recognin 5)
- VAPB (VAMP associated protein B and C)
- WASHC4 (WASH complex subunit 4)
- YWHAQ (tyrosine 3-monooxygenase/tryptophan 5-monooxygenase activation protein theta)
- ZWILCH (zwilch kinetochore protein)
